Set: Genes Changed In 4-Deoxypyridoxine Treated STHdhQ111 Vs Control GSE129143
Species: Mus musculus
Database: Enrichr library HDSigDB Mouse 2021
Study: GSE129143
Set type: gene signatures collected for Huntington's disease research
Resource: https://www.hdinhd.org/

Genes (1305):
Aacs, Aak1, Aar2, Abca2, Abca3, Abca9, Abcb10, Abcc5, Abhd2, Abl1, Abl2, Ablim1, Abraxas1, Abtb2, Acaca, Ackr3, Acly, Aco1, Acot1, Acox1, Actl6a, Actr1b, Acy3, Adam17, Adam8,
Adcy9, Add3, Adgrl3, Adnp, Adnp2, Afdn, Aff1, Aff4, Agl, Ago1, Ago2, Ahctf1, Ahcy, Ahnak, Akap11, Akap12, Akap13, Akr1b7, Aldh3a2, Alg1, Alms1, Als2, Ammecr1, Amot, Anapc1,
Angptl6, Ankhd1, Ankib1, Ankrd52, Anln, Ano1, Ano6, Anp32a, Antxr2, Ap1b1, Ap2a2, Ap2b1, Ap3d1, Ap4e1, Apc, Aprt, Aqr, Arcn1, Arfgap2, Arfgef2, Arhgap1, Arhgap19, Arhgap21, Arhgap23, Arhgap28,
Arhgap31, Arhgap35, Arhgef11, Arhgef12, Arhgef17, Arhgef18, Arhgef40, Arid1a, Arl2, Arl3, Armh3, Arnt, Arnt2, Arrb1, Arrdc4, Arsb, Asap2, Ascc1, Ascc2, Ash1l, Aspm, Ass1, Asxl1, Asxl2, Atf3,
Atg13, Atg14, Atg16l1, Atg2a, Atg2b, Atl3, Atm, Atp11a, Atp13a3, Atp2a2, Atp6v0a1, Atp6v0a2, Atp6v1a, Atp7a, Atp8b2, Atp9b, Atrn, Atxn1l, Aurkaip1, Axin1, B2m, B4galt4, Babam2, Bach1, Bag6,
Bahcc1, Banf1, Baz1b, Baz2a, Bbs9, Bcas3, Bckdhb, Bcl2l13, Bcor, Bcorl1, Bcr, Bdp1, Bicd2, Bid, Birc6, Blvrb, Bnc2, Bnip1, Borcs8, Bptf, Brd2, Brd3os, Btbd7, Btf3, Bub1b,
C2cd3, Cabin1, Cachd1, Cacul1, Cad, Camk1d, Camk2n2, Camsap1, Camsap2, Cand1, Cap1, Capn10, Caprin1, Casc3, Caskin2, Casp9, Castor2, Cavin3, Cbl, Cbx5, Ccdc186, Ccdc191, Ccdc34, Ccdc93, Ccni,
Ccnj, Ccny, Cct4, Cd302, Cd320, Cd81, Cdan1, Cdc16, Cdc26, Cdc42bpa, Cdk12, Cdk13, Cdon, Cds2, Cdsn, Celf1, Celf4, Celsr2, Cemip2, Cenpv, Cep104, Cep170, Cep350, Cert1, Chac1,
Chchd4, Chchd6, Chd3, Chd4, Chd8, Chd9, Cherp, Chmp2a, Chmp4c, Chtf8, Cic, Cisd3, Ckap5, Cklf, Clasp1, Clcn5, Clec16a, Clint1, Clip1, Cln6, Cltc, Cmip, Cmss1, Cmtm4, Cnih2,
Cnot1, Cnpy2, Coa3, Cog3, Commd3, Commd6, Copa, Copg1, Copg2, Cpd, Cplane1, Cpne1, Cpq, Cpsf1, Cpt1a, Creb3l2, Crkl, Cry2, Crybg1, Cryzl1, Csnk1e, Ctdsp2, Ctif, Ctnnb1, Ctnnd1,
Ctr9, Ctsl, Ctso, Cttn, Cutc, Cyb5b, Cyb5d1, Cyfip1, Cyth3, Dag1, Dcaf1, Dcaf7, Dcps, Dctpp1, Ddb1, Ddhd2, Ddi2, Ddr2, Ddx19b, Ddx23, Ddx46, Ddx50, Ddx6, Dennd4c, Depdc5,
Dffa, Dgcr2, Dgcr8, Dhx30, Dhx9, Diaph1, Dicer1, Dido1, Dip2a, Dip2b, Dlg5, Dlst, Dnajc13, Dnajc16, Dnajc3, Dnajc5, Dnajc9, Dnal4, Dnm2, Dnmbp, Dnmt1, Dock1, Dock5, Dock9, Dop1a,
Dot1l, Drosha, Dsp, Dst, Dstyk, Dtd1, Dtd2, Dusp11, Dync1h1, Dync2h1, Dync2li1, Dynlt2b, E2f7, Eaf1, Ebag9, Ebpl, Ech1, Eci3, Ecm1, Edc4, Edem3, Eef1akmt4, Eef1b2, Eef1g, Eef2kmt,
Efr3a, Eftud2, Egfl7, Eif2ak1, Eif2ak3, Eif3e, Eif3f, Eif3h, Eif4ebp2, Eif4g1, Elac2, Elk3, Elovl6, Elp1, Eme2, Eml4, Eml6, Emp3, Eno3, Eola1, Ep300, Ep400, Epb41l2, Epg5, Eps8,
Erc1, Ercc3, Ergic3, Esco1, Esd, Espl1, Ets1, Etv3, Etv6, Exoc3, Exoc6b, Exosc10, Extl1, F8, Faf2, Fahd1, Fam120c, Fam13b, Fam168b, Fam217b, Fam229b, Fam76a, Fam91a1, Fan1, Fancm,
Far2, Farp1, Farp2, Fasn, Fau, Faxc, Fbn1, Fbn2, Fbxl18, Fbxo10, Fbxo24, Fbxo7, Fbxw8, Fetub, Fez1, Fkbp15, Flcn, Flii, Flna, Flnb, Flnc, Fndc3b, Foxk1, Foxk2, Fryl,
Fth1, Fubp3, Fus, Fxyd5, Fzd5, Fzd6, G6pc3, Gabpa, Gabpb2, Gak, Galc, Galnt4, Galnt7, Ganab, Gapvd1, Garre1, Gas5, Gbe1, Gbf1, Gcc1, Gcn1, Gdf15, Gga2, Ggnbp2, Gigyf2,
Gkap1, Gle1, Gli3, Glt8d1, Glt8d2, Glyr1, Gmfb, Golm1, Gon4l, Gosr1, Gosr2, Gpalpp1, Gpam, Gpd1l, Gpd2, Gpr107, Gsdme, Gse1, Gsk3b, Gstm2, Gstm7, Gstp1, Gtf2i, Gtf3c2, Gtf3c4,
Gusb, Gxylt1, Gxylt2, Hapln4, Haus1, Hcfc1, Hdlbp, Heatr5b, Hectd1, Hectd3, Hectd4, Hemk1, Herc1, Herc2, Hibadh, Hibch, Hif1an, Hip1, Hipk1, Hipk2, Hivep1, Hjurp, Hmbox1, Hmga1, Hmgcr,
Hmgn3, Hmgxb3, Hnrnpa1, Hnrnpa3, Hpf1, Hscb, Hsd17b10, Hspa8, Hspb6, Hspe1-rs1, Hspg2, Htt, Huwe1, Ibtk, Icmt, Iffo2, Ifnar2, Ift122, Ift25, Ift57, Ift81, Igbp1, Igf2bp3, Igf2r, Igfbp7,
Ighmbp2, Igip, Il17rd, Il1rn, Ilf3, Imp4, Ing2, Ino80b, Inppl1, Insyn1, Ints14, Ints3, Ipo9, Iqgap1, Iqgap3, Irgq, Irs1, Itpr3, Itpripl2, Itsn1, Itsn2, Jade2, Jmjd1c, Jmjd8, Jmy,
Kank1, Kat6a, Kat8, Kcnab3, Kcnn4, Kcnq1ot1, Kctd10, Kctd20, Kdm2a, Kdm3a, Kdm3b, Kdm5c, Kdsr, Kidins220, Kif13b, Kif14, Kif1b, Kif24, Kif3b, Kif3c, Kif5b, Kiz, Klf10, Klf11, Klf13,
Klhdc10, Klhl11, Klhl18, Klhl20, Knl1, Kntc1, Kpna1, Kpna6, Kpnb1, Krcc1, Krtcap2, Kxd1, L3mbtl2, Lancl3, Larp4, Lck, Lcor, Ldhb, Ldlr, Lig3, Lig4, Limch1, Lin54, Lipa, Llph,
Lman2, Lmbrd2, Lmnb2, Lmo4, Lmtk2, Loxl4, Lpgat1, Lpin1, Lrba, Lrch3, Lrp1, Lrp6, Lrpprc, Lrrk1, Lrrk2, Ltn1, Luc7l3, Luzp1, Lyplal1, Lyrm2, Lyst, Macf1, Madd, Malat1, Malsu1,
Maml1, Man1a2, Man1b1, Map1a, Map3k3, Map3k4, Map3k7, Map4k4, Mapk14, Mapk6, Mapkap1, Mast2, Mast4, Mbd1, Mbnl3, Mbtps1, Mcm2, Mcm3ap, Mcm5, Mcm9, Mcub, Me2, Med12, Med13, Med13l,
Med14, Med17, Med22, Mef2d, Mettl26, Mettl9, Mfap3, Mfn2, Mgat3, Mgll, Mgst2, Mideas, Mief1, Mif4gd, Mims1, Mink1, Mkrn2, Mlec, Mlst8, Mlxip, Mmab, Mmp19, Mon1b, Mon2, Morf4l1,
Mpdz, Mphosph8, Mrfap1, Mrpl14, Mrpl27, Mrpl30, Mrpl40, Mrpl53, Mrpl57, Mrps15, Mrps16, Mrps35, Mrs2, Mrtfb, Mta2, Mtcl1, Mtcl2, Mterf4, Mtfr1l, Mthfs, Mtmr1, Mtmr12, Mtmr3, Mtmr4, Mtmr9,
Mtor, Mtres1, Mxi1, Myh10, Myo10, Myo18a, Myo1c, Myo1e, Myo5a, Myo9b, Myof, Naa10, Naaa, Naca, Naga, Nagpa, Nat8l, Nat9, Natd1, Nbas, Nbea, Ncapd2, Ncapd3, Ncapg2, Ncbp1,
Nckap1, Ncoa2, Ncoa3, Ncoa5, Ncoa6, Ncor2, Nde1, Ndst1, Nek9, Nemp1, Nenf, Neo1, Nfkb1, Nfrkb, Nfu1, Nhlrc2, Niban2, Nipbl, Nit2, Nme2, Nme4, Nnt, Nol10, Nol9, Notch2,
Npat, Npdc1, Nploc4, Nr2c2, Nrf1, Nrm, Nsa2, Nsd2, Nsf, Nsrp1, Nt5dc3, Ntan1, Nthl1, Nucb2, Nudcd3, Nudt18, Nudt9, Numb, Nup107, Nup133, Nup153, Nup160, Nup188, Nup205, Nup214,
Nup50, Nup98, Nvl, Nyap1, Nynrin, Ogfod1, Ola1, Olfm1, Opa1, Osbp, Osbpl11, Osbpl2, Otud7b, Oxa1l, Oxld1, Oxnad1, Oxsr1, Pabpc1, Pabpc4, Pacs2, Pak2, Pank3, Paox, Pard3, Parp11,
Parva, Paxip1, Pbx2, Pcdh19, Pcdhgb7, Pcdhgc3, Pcdhgc4, Pck2, Pcnt, Pcsk7, Pcyt1a, Pcyt1b, Pdcd6ip, Pdgfa, Pdp2, Pdpk1, Pdpr, Pds5b, Pdxdc1, Peak1, Pemt, Pex13, Pex26, Pgap2, Pggt1b,
Pgls, Phactr4, Phax, Phc3, Phf3, Phf8, Phldb1, Phpt1, Phrf1, Phyh, Pi4ka, Pigp, Pik3c2a, Pik3c3, Pik3cb, Pik3r3, Pik3r4, Pip4k2b, Pip5k1c, Pir, Pitpnb, Pitrm1, Pkd1, Pkn2, Pkp4,
Plaat3, Plec, Plekhh2, Plxna2, Plxnb2, Pmm2, Pmpca, Pola1, Pold4, Pole, Polr1a, Polr2a, Polr3a, Polr3b, Pou2f1, Ppat, Ppfia1, Ppfibp1, Ppib, Ppic, Ppig, Ppm1f, Ppm1l, Ppp1r13b, Ppp2r1b,
Ppp4r1, Ppp6r3, Pptc7, Prdm2, Prdm4, Prdx3, Prdx6, Prkra, Prkx, Prpf19, Prpf4, Prpf8, Prpsap2, Prr14l, Prrc2a, Prrc2b, Prrc2c, Prrg4, Prxl2a, Psmd2, Psme3, Psme4, Psmg4, Ptar1, Ptbp1,
Ptcd1, Ptges3l, Ptp4a3, Ptpn1, Ptpn11, Ptpn14, Ptpn21, Ptprf, Pycr1, Rab11fip3, Rab18, Rab31, Rab3gap1, Rab3gap2, Rab43, Rab6b, Rabgap1, Rack1, Rad51c, Rad54l2, Rad9b, Raf1, Rala, Ralgapb, Ramp3,
Ranbp10, Rapgef1, Rapgef2, Rapgef6, Rasal2, Rbm15b, Rbm41, Rbm45, Rbsn, Rc3h1, Rcn2, Reep3, Rfc1, Rgp1, Rgs10, Rhof, Ric1, Rilpl1, Ring1, Ripk1, Ripk2, Rmnd5a, Rnase4, Rnf10, Rnf130,
Rnf216, Rnf220, Rnf4, Rnf40, Rp9, Rpa1, Rpap1, Rpl10a, Rpl14, Rpl15, Rpl17, Rpl18, Rpl19, Rpl21, Rpl22, Rpl23, Rpl23a, Rpl24, Rpl27a, Rpl28, Rpl29, Rpl32, Rpl36, Rpl36a, Rpl37rt,
Rpl4, Rpl7a, Rpl9, Rplp0, Rplp2-ps1, Rprd2, Rps10, Rps13, Rps14, Rps15, Rps15a, Rps16, Rps17, Rps18, Rps19, Rps20, Rps23, Rps25, Rps26, Rps28, Rps4x, Rps5, Rps6, Rps8, Rpsa,
Rptor, Rrm1, Rrn3, Rtraf, Rttn, Rubcn, Rxra, Sbf1, Sbno1, Scaf8, Sdf2, Sdf2l1, Sec11c, Sec14l1, Sec16a, Sec23b, Sec23ip, Sec24b, Sec24c, Sec24d, Sec31a, Secisbp2l, Sel1l, Selenom, Senp1,
Septin11, Septin6, Serpinc1, Serpinf1, Setd1a, Setd1b, Setd7, Setx, Sfswap, Sgcd, Sgce, Sgpl1, Sh3gl1, Sh3pxd2a, Sh3rf1, Sik2, Sipa1l3, Siva1, Slain2, Slc11a2, Slc12a6, Slc20a1, Slc25a17, Slc25a28, Slc25a30,
Slc25a4, Slc25a44, Slc35d2, Slc36a1, Slc36a4, Slc38a2, Slc39a9, Slc41a1, Slc44a2, Slc50a1, Slc60a1, Slc6a6, Slc7a11, Slf2, Slx4, Smad3, Smarcc1, Smcr8, Smg1, Smg5, Smg8, Smpd4, Smurf1, Snap47, Snapc5,
Snhg5, Snhg6, Snrnp200, Snrnp27, Sntb2, Snu13, Snx15, Snx19, Snx21, Snx27, Snx29, Snx30, Snx5, Snx9, Sos1, Sos2, Specc1, Specc1l, Spen, Spg11, Spint2, Spring1, Sptan1, Sptbn1, Sptlc1,
Sqor, Srcap, Srebf2, Srrm2, Srrt, Srsf1, Srsf2, Ssr4, Ssu72, St3gal6, Stag1, Stard10, Stard4, Stard5, Stat5a, Stat6, Stc2, Stk10, Stk24, Stk35, Stk4, Ston1, Strn, Stt3b, Stx17,
Suclg2, Sufu, Svbp, Syne1, Syne2, Syne3, Syngr2, Synj1, Sys1, Tacc2, Tada2b, Taf1, Taf2, Tafa5, Tagln2, Tanc1, Tap1, Tatdn1, Tbc1d1, Tbc1d14, Tbc1d15, Tbc1d20, Tbc1d25, Tbc1d7, Tbc1d9,
Tbcd, Tbl1x, Tbl2, Tcn2, Tead1, Tead4, Tedc1, Tep1, Tesk2, Tet3, Tgfbr2, Tgfbrap1, Thoc7, Thrap3, Thsd7a, Tiam1, Tiam2, Tigar, Timm29, Timp2, Tipin, Tjp1, Tle1, Tln1, Tmbim4,
Tmed1, Tmem106c, Tmem127, Tmem131, Tmem134, Tmem164, Tmem170b, Tmem219, Tmem230, Tmem258, Tmem35b, Tmem9, Tmppe, Tmsb4x, Tnfaip1, Tnks, Tnpo1, Tnpo2, Tnrc18, Tnrc6b, Tnrc6c, Tns3, Tob2, Tollip, Tom1,
Tom1l2, Tomm20, Tomm22, Topbp1, Tox4, Tpt1, Traf3, Trak2, Tram2, Trappc10, Trappc11, Trappc8, Trib3, Trio, Trip12, Trpc4ap, Trpm7, Trrap, Tsc1, Tsc2, Tsfm, Tstd2, Ttf2, Ttll5, Ttpal,
Tubgcp3, Tubgcp6, Tulp4, Txlna, Txndc11, Txndc17, Txnip, Uba1, Uba2, Uba52, Ubap2l, Ube3b, Ube3c, Ube4b, Ubn1, Ubqln1, Ubr1, Ubr4, Ubr5, Uck1, Ufsp2, Uggt1, Uggt2, Uhmk1, Ulk1,
Unc119, Unc119b, Upf1, Uprt, Urb2, Usf3, Usp19, Usp24, Usp31, Usp32, Usp34, Usp54, Usp7, Utp20, Utp3, Utrn, Uvrag, Vamp5, Vash2, Vcl, Vdac1, Vim, Virma, Vkorc1, Vps11,
Vps13b, Vps13c, Vps13d, Vps25, Vps26a, Vps26b, Vps26c, Vps33a, Vps35, Vps37d, Vps50, Vwa8, Wasf2, Washc3, Washc5, Wbp1l, Wdfy3, Wdhd1, Wdr33, Wdr47, Wdr48, Wdr6, Wdr62, Wdr7, Wdr81,
Xpnpep3, Xpo5, Xpo7, Xrcc6, Xrn1, Xrn2, Yaf2, Zbed4, Zbtb39, Zbtb40, Zc3h11a, Zc3h12c, Zc3h6, Zc3h7b, Zcchc14, Zdhhc5, Zfas1, Zfp957, Zfyve16, Zfyve19, Zfyve26, Zhx3, Zranb1, Zscan25, Zswim4,
Zswim8, Zup1, Zw10, Zyg11b, Zzef1
